BRD-K33308633_-666_MCF7_6.0_h_10.0_um
Homo sapiens, Harmonizome dataset LINCS L1000 CMAP Signatures of Differentially Expressed Genes for Small Molecules

Set type: small molecule perturbation
Association: gene-small molecule associations by differential expression of gene following small molecule perturbation
Measurement: gene expression by L1000 assay

Increased expression (58):
- 1060P11.3
- ADM (adrenomedullin)
- AKR1C3 (aldo-keto reductase family 1 member C3)
- CD1A (CD1a molecule)
- CD58 (CD58 molecule)
- CHI3L1 (chitinase 3 like 1)
- CXCL14 (C-X-C motif chemokine ligand 14)
- CYTIP (cytohesin 1 interacting protein)
- DDIT4 (DNA damage inducible transcript 4)
- DIPK1A (divergent protein kinase domain 1A)
- DNAJB1 (DnaJ heat shock protein family (Hsp40) member B1)
- DUSP1 (dual specificity phosphatase 1)
- DUSP2 (dual specificity phosphatase 2)
- DUSP4 (dual specificity phosphatase 4)
- DUSP5 (dual specificity phosphatase 5)
- EGLN3 (egl-9 family hypoxia inducible factor 3)
- EGR1 (early growth response 1)
- EGR2 (early growth response 2)
- FOS (Fos proto-oncogene, AP-1 transcription factor subunit)
- FOSB (FosB proto-oncogene, AP-1 transcription factor subunit)
- FOSL1 (FOS like 1, AP-1 transcription factor subunit)
- FTH1 (ferritin heavy chain 1)
- FZD7 (frizzled class receptor 7)
- GADD45A (growth arrest and DNA damage inducible alpha)
- GCLM (glutamate-cysteine ligase modifier subunit)
- GFOD1 (Gfo/Idh/MocA-like oxidoreductase domain containing 1)
- HMGCS2 (3-hydroxy-3-methylglutaryl-CoA synthase 2)
- HMOX1 (heme oxygenase 1)
- HOPX (HOP homeobox)
- HSPA1A (heat shock protein family A (Hsp70) member 1A)
- HSPA2 (heat shock protein family A (Hsp70) member 2)
- HSPA6 (heat shock protein family A (Hsp70) member 6)
- IER2 (immediate early response 2)
- IER5 (immediate early response 5)
- IGL (immunoglobulin lambda locus)
- JUN (Jun proto-oncogene, AP-1 transcription factor subunit)
- KLF4 (KLF transcription factor 4)
- KLF6 (KLF transcription factor 6)
- KRT6B (keratin 6B)
- LIMCH1 (LIM and calponin homology domains 1)
- LTF (lactotransferrin)
- MAP7 (microtubule associated protein 7)
- ME1 (malic enzyme 1)
- NQO1 (NAD(P)H quinone dehydrogenase 1)
- NTRK2 (neurotrophic receptor tyrosine kinase 2)
- PERP (p53 apoptosis effector related to PMP22)
- PIR (pirin)
- PLIN2 (perilipin 2)
- PTHLH (parathyroid hormone like hormone)
- RND3 (Rho family GTPase 3)
- SAMSN1 (SAM domain, SH3 domain and nuclear localization signals 1)
- SGK1 (serum/glucocorticoid regulated kinase 1)
- SLC7A11 (solute carrier family 7 member 11)
- SOX9 (SRY-box transcription factor 9)
- TMEM158 (transmembrane protein 158)
- TRIB1 (tribbles pseudokinase 1)
- UGDH (UDP-glucose 6-dehydrogenase)
- ZFP36 (ZFP36 zinc finger CCCH-type)

Decreased expression (18):
CCND2, CDC42, GPD1L, IGFBP5, MX1, NFIB, RAB11FIP1, RXYLT1, SDC2, SLC39A6, SPARC, TNFSF10, TNS1, TSPAN13, TUSC3, TXNIP, UFM1, VCAN
